Silenced gene: RAI14
Species: Homo sapiens
Database: CM4AI KOLF21J CRISPRi Gene Perturbation Atlas, Harmonizome

Up-regulated genes (269):
DIO3 SIN3B IGFBPL1 DMRT3 GPR35 MNS1 OR52E8 AMER3 CLASP1 GLDN TRDMT1 RNF17 MSMP BSX ABCC12 PLB1 LARGE1 RNASE11 ANKS4B HNMT BMI1 FANCD2OS ZCWPW2 OR2C1 SLC37A2
ZNF594 ASTL PPFIA3 PDYN CDK13 WFDC8 ABCA8 CYP24A1 EFNA1 SIGLECL1 POTEF FER1L5 NOX1 SERPINB3 OLAH MIA2 ERMARD ZNF598 SLC27A5 ABHD1 DHRSX SOSTDC1 ARL5C XAF1 NXNL1
GABRB3 NMUR2 IGF1R ARSF MIER1 RXFP2 IRF4 RHCG BEND2 ZMYND10 SLC23A3 ARHGAP15 NARF RDX TAOK1 MROH8 SFRP4 ADGRF4 ZBTB7C TMEM176A DRC1 PKDREJ AP1G1 VAX2 KLHL21
GABRA2 TTC24 ACKR4 GGTA1 PATE2 EHF NUB1 PHF13 OR13A1 CPO MS4A10 IL36R MBOAT4 CHRD PTGER2 CHORDC1 EPHA10 RNPC3 EGF GLYATL1 SULT1A3 KCNA7 STOML3 C9 PPHLN1
MPZL2 PAX7 PRRG3 PDIA2 ICE2 CFAP100 CPNE5 TM4SF1 H4C5 TRIM67 FOXS1 DMRTB1 MCMDC2 JCHAIN FAM156A GPR18 NBPF1 SLC22A7 DMRTC1B TP53 TRIM17 MAGED4 LY75 GTF3C3 TMEM121
PDC PTPRC TBX22 KRTAP10-2 MCAM RHEBL1 SLC6A5 UNC93A TRADD ZBTB25 GPR4 TBX3 AVPR1A OVOL3 IAPP ZAP70 TSPO2 APOL3 KCNV1 SMIM31 OR14A2 ANXA2R STMND1 GPR135 CD34
KPNA6 DLX3 CATIP FBXO39 LRRC71 AKAP12 MLIP NPHS2 SPDYE11 CHRNA1 NPIPB2 SIGLEC11 AKR1C2 PDZD2 CYSLTR1 SH3KBP1 UPK3BL2 PCDH7 CSMD1 BMP5 MTNR1B GPR149 TLNRD1 CFB EVPL
DDX1 SERINC4 TMEM165 CLEC4G PBX1 ALDH1L2 ZNF705D ADH6 CDK5R1 TSPAN9 TMEM139 PSMD10 ERMN OR9H1 CRH MAP3K7CL PRDM12 PIEZO1 PIWIL1 TESPA1 ANKRD62 GADL1 PCARE AQP8 CPLX1
RFPL3 ABHD16A CYP3A7 HTR3E TACR2 ZPLD1 TDRD9 TBPL2 ARHGEF3 CFAP184 RBM10 NLRP10 TRERF1 ATP1B3 COX18 DNAAF8 GTSE1 EMCN SAMD5 UNC45A CEP250 TERT UQCC1 PLCD4 CD96
H3-5 CTH IFT81 APOBEC3H FGF16 GPR142 CCDC198 CFAP45 SFTA2 NCOA5 DUS1L FAM153A TINAGL1 CORO6 AKAP14 AQP1 RHOXF2 CCDC167 NSG2 CPA2 AWAT1 SPDEF CCDC83 UNC45B SCGB3A1
LEP EDAR TIMD4 PROC GPR83 PRDM9 STIMATE CTRC BAALC CHMP6 RALBP1 ERICH6B ADORA2B RAPH1 KLK4 TMEM86B MORC1 RBM24 SSTR5
